# equilin-3039

Organism: Homo sapiens
Source: Harmonizome dataset CMAP Signatures of Differentially Expressed Genes for Small Molecules
Set type: small molecule perturbation
Association: gene-small molecule associations by differential expression of gene following small molecule perturbation
Measurement: gene expression by microarray

Increased expression (99):
NR2F2, SIGLEC8, PDE6H, AK1, MUSK, NIPAL3, KCNA5, LMOD1, SLC1A3, CD68, DRD2, RUNDC3A, MYH14, RIMS2, RPL10L, NPR1, RAB3IL1, ZNF440, ST14, OCA2, GNA11, F7, EGOT, CLDN3, PRPH,
PTGDS, NR6A1, PP14571, MAP9, COL1A1, TCN1, ABAT, ARHGAP26, NEUROG2, MAGI2, ESR1, ASCL1, RIPOR2, TCP10L, GALC, DUSP4, AFDN, TGFBR3, MAPK8IP3, CD22, SNPH, DUSP1, PCDHB17P, GABARAPL1, AREG,
QPCTL, CCDC181, IL36RN, HOXA1, TCEAL2, TUBA4B, FRMD8, HCFC1, SCIN, HLA-DPB1, PBOV1, SVEP1, SEZ6L, MS4A2, MED16, SIGLEC1, PDLIM7, GPR153, GRIK5, FAM149B1, NFKBIB, NXPE4, RELN, TIMP2, IRF4,
PKNOX2, DZIP3, MRPL20, RRAS2, IMPG2, CD209, KRT8, SCN7A, BTN3A1, TBX5, KRTAP1-3, MIR622, TSKU, FCGR2C, TIAM1, ADAM7, FGF16, TLE1, EGLN3, STX11, CAMKK2, MYO7B, ATP9A, GUCY1A1

Decreased expression (99):
LTB, IGF2BP2, KDM8, RAPGEFL1, ZNF212, CHRNB1, FCGR1A, MICA, H1-5, KRT8P12, PDGFRL, LSM14B, ITGA10, QSER1, ELAVL3, ANKRD55, GABRA4, FHL3, PHACTR1, C8A, SCG5, REC8, FAAP100, NME8, PMFBP1,
TTLL1, TRAF2, HS1BP3, IDI2-AS1, GBP2, CBLIF, IRF7, SH2D4A, TONSL, RHOB, AXIN1, OCLN, KHDRBS3, RAB3A, IMPDH1, RPGRIP1L, PRSS21, OXCT2, REM1, DZANK1, SERPINI2, SPACA9, ALDOAP2, CHMP1A, NAB2,
SLC17A2, TRMT44, KLHL36, TMEM53, NDE1, RAB33A, AP4M1, TRIM36, TFAP4, PLEKHG6, BSPRY, POLM, FRMPD1, CLGN, NIPAL2, PDZD7, NBR2, CDHR2, FAM106A, C22orf46P, SPATA20, FOXN2, CHPF, CFP, TMEM209,
SLC3A1, PADI1, EIF5A2, MYBL1, EGR2, SMR3B, CPNE7, IBSP, TRPS1, LIN7A, CRYGC, C14orf93, PTCD1, ZNF768, SLC16A4, RPL13P5, ITPKB, SLC35F5, DYSF, CFAP69, PLCB3, PDGFD, FURIN, KLF3
